Gene set: CPC006 HEC108 6H-hli 373-10.0
Species: Homo sapiens
Database: Enrichr library LINCS L1000 Chem Pert
Set type: genes differentially expressed after treatment with a drug or compound
Resource: https://clue.io/

Up-regulated or higher (57):
- EDA (ectodysplasin A)
- DTNA (dystrobrevin alpha)
- ALMS1 (ALMS1 centrosome and basal body associated protein)
- LILRB3 (leukocyte immunoglobulin like receptor B3)
- P2RY2 (purinergic receptor P2Y2)
- LPCAT4 (lysophosphatidylcholine acyltransferase 4)
- VAMP1 (vesicle associated membrane protein 1)
- CLOCK (clock circadian regulator)
- PLCE1 (phospholipase C epsilon 1)
- CDK10 (cyclin dependent kinase 10)
- NR3C2 (nuclear receptor subfamily 3 group C member 2)
- HNRNPA3 (heterogeneous nuclear ribonucleoprotein A3)
- ITGA8 (integrin subunit alpha 8)
- HSPG2 (heparan sulfate proteoglycan 2)
- FRZB (frizzled related protein)
- TCF12 (transcription factor 12)
- IDH3A (isocitrate dehydrogenase (NAD(+)) 3 catalytic subunit alpha)
- DUSP14 (dual specificity phosphatase 14)
- ITCH (itchy E3 ubiquitin protein ligase)
- GNAI3 (G protein subunit alpha i3)
- RBCK1 (RANBP2-type and C3HC4-type zinc finger containing 1)
- GRM5 (glutamate metabotropic receptor 5)
- ABAT (4-aminobutyrate aminotransferase)
- KCNA2 (potassium voltage-gated channel subfamily A member 2)
- ADA (adenosine deaminase)
- ACAA2 (acetyl-CoA acyltransferase 2)
- HAX1 (HCLS1 associated protein X-1)
- YWHAH-AS1 (YWHAH antisense RNA 1)
- LAMA2 (laminin subunit alpha 2)
- SRSF11 (serine and arginine rich splicing factor 11)
- CAPN10 (calpain 10)
- PRAMEF11 (PRAME family member 11)
- HBB (hemoglobin subunit beta)
- CHN2 (chimerin 2)
- XK (X-linked Kx blood group antigen, Kell and VPS13A binding protein)
- ABCA1 (ATP binding cassette subfamily A member 1)
- AKAP13 (A-kinase anchoring protein 13)
- NRP1 (neuropilin 1)
- UCP3 (uncoupling protein 3)
- KRT31 (keratin 31)
- DCAF11 (DDB1 and CUL4 associated factor 11)
- NRF1 (nuclear respiratory factor 1)
- CLCNKB (chloride voltage-gated channel Kb)
- PPIA (peptidylprolyl isomerase A)
- MFNG (MFNG O-fucosylpeptide 3-beta-N-acetylglucosaminyltransferase)
- P2RY14 (purinergic receptor P2Y14)
- EPB41L1 (erythrocyte membrane protein band 4.1 like 1)
- NPHS1 (NPHS1 adhesion molecule, nephrin)
- CEP57 (centrosomal protein 57)
- CD164 (CD164 molecule)
- KAT8 (lysine acetyltransferase 8)
- PPFIBP2 (PPFIB scaffold protein 2)
- JUN (Jun proto-oncogene, AP-1 transcription factor subunit)
- CLTA (clathrin light chain A)
- HAVCR1 (hepatitis A virus cellular receptor 1)
- BBIP1 (BBSome interacting protein 1)
- ECEL1 (endothelin converting enzyme like 1)

Down-regulated or lower (51):
ACO2 ADH5 ANKRA2 APOC4 ARID5B ASGR2 ATXN10 BEX4 CARMIL1 CD86 CDC40 CEP135 CEP83 CGREF1 CHIC2 CLEC16A COL10A1 CORO1A CREBL2 CYLD DENR DHRS2 DPY19L2P2 EED EIF4A1
FASTKD5 FKBP4 GNL3L GRB10 HCG4 HRH4 ICAM3 JMJD6 KLHL21 NOSIP NT5C NUS1P3 PLEKHM1 PLXNA1 RECK RFX1 SH3BP5 SLC22A1 SLC29A1 SOD2 SPINK2 SRC SRGN SSTR3 STAT5B
ZMYM2
